# CRCGN015_MCF10A_48H:L03

Organism: Homo sapiens
Source: Harmonizome dataset Carcinogenome Chemical Perturbation Carcinogenicity Signatures
Set type: small molecule perturbation
Association: gene-small molecule perturbation associations by differential expression of gene following small molecule perturbation
Measurement: gene expression by L1000 assay

aflatoxin-b1 10.7 um perturbation at 48 h in MCF10A (Carcinogenome)

Increased expression (26):
- CDPF1 (cysteine rich DPF motif domain containing 1)
- LAGE3 (L antigen family member 3)
- ADAM10 (ADAM metallopeptidase domain 10)
- TXNL4B (thioredoxin like 4B)
- RGS2 (regulator of G protein signaling 2)
- SESN1 (sestrin 1)
- APOBEC3C (apolipoprotein B mRNA editing enzyme catalytic subunit 3C)
- AEN (apoptosis enhancing nuclease)
- CCDC51 (coiled-coil domain containing 51)
- SLC50A1 (solute carrier family 50 member 1)
- FDXR (ferredoxin reductase)
- AMACR (alpha-methylacyl-CoA racemase)
- RND1 (Rho family GTPase 1)
- ANO10 (anoctamin 10)
- NCOA1 (nuclear receptor coactivator 1)
- CALCOCO1 (calcium binding and coiled-coil domain 1)
- FHL2 (four and a half LIM domains 2)
- AHNAK2 (AHNAK nucleoprotein 2)
- GDI1 (GDP dissociation inhibitor 1)
- DUSP14 (dual specificity phosphatase 14)
- TEX2 (testis expressed 2)
- POLDIP2 (DNA polymerase delta interacting protein 2)
- POLD4 (DNA polymerase delta 4, accessory subunit)
- LHB (luteinizing hormone subunit beta)
- ATP6AP1 (ATPase H+ transporting accessory protein 1)
- ZMAT3 (zinc finger matrin-type 3)

Decreased expression (93):
MELK CDKN1B SNX7 HSPA1A CDC20 TOP2A CCNB2 MAD2L1 KIF11 PCNA ASPM BIRC5 EZH2 KIF14 SPC25 DTL DCK TTK CCNA2 CTNNAL1 RFC3 NCAPG2 PLK1 ASF1B RFC4
PARP2 NUSAP1 HJURP FANCI DEK PSRC1 POLE2 CDT1 CD24 MCM6 CENPU DEPDC1 STMN1 KIF4A UBE2C GINS2 EXOSC8 NCAPH FOXM1 FBXO5 HMGB2 PRC1 USP39 EXO1 NEK2
CDC45 CDK1 TK1 SPAG5 CDC6 FEN1 CHEK1 PIMREG PARPBP DHFR ECT2 MCM7 NSD2 KIF15 PLK4 SNRPA USP1 ZWINT FIRRM MCM5 OIP5 TMPO H2AZ2 MCM10 NDC80
CDKN3 PTTG1 LMNB1 POLE3 DLGAP5 POLR2I SMN2 KIF23 CDCA8 HERPUD1 ITGB3BP HMMR RAD51AP1 SMC3 PSMG1 DBF4 STIL CHAF1B
